CPC008 A375 24H-ncgc00167398-02-10.0
Homo sapiens, Enrichr library LINCS L1000 Chem Pert

Set type: genes differentially expressed after treatment with a drug or compound
Resource: https://clue.io/

Up-regulated or higher (86):
ASPN, ATP2A3, CRISP1, INF2, CCND1, TCERG1, ING1, ULK2, BEX4, PKP3, CMAS, GRWD1, ITGB1, NR3C1, CACNB2, CCL25, KNL1, FOXRED2, SLC27A3, DEXI, IGSF9B, GPC4, NR0B1, BTNL2, IL17RC,
COPS8, IGHM, TERF2IP, PRCP, GSDME, CLCNKB, DICER1, MVB12B, SMC1A, APOBEC3G, LOXL1, SYNGR3, CBLL1, UTP14A, BTF3P11, ARHGAP19, UBE2C, NIPSNAP1, CNMD, GBE1, AURKB, CTBP2, ELAC2, HOMER2, ADCYAP1,
PMAIP1, NABP1, CD40, CLN3, AURKA, ARHGEF3, EDA, SPACA9, HNF4G, EZH2, NR0B2, HNF4A, CACYBP, AMZ2, UBQLN2, C11orf71, CREB1, HLF, ANP32A, JPT2, RAD50, FOXC2, LHX1, CD81, XK,
ANKRD12, CCDC59, BTBD7, P4HA2, GNG5, COL1A1, NPM1, DLGAP2, TGFB2, NUDT7, PTK2B

Down-regulated or lower (136):
- AAK1 (AP2 associated kinase 1)
- ABCC6 (ATP binding cassette subfamily C member 6)
- ABCD1 (ATP binding cassette subfamily D member 1)
- ABHD6 (abhydrolase domain containing 6, acylglycerol lipase)
- ACSBG1 (acyl-CoA synthetase bubblegum family member 1)
- ADGRB3 (adhesion G protein-coupled receptor B3)
- AGK (acylglycerol kinase)
- AGXT (alanine--glyoxylate aminotransferase)
- AKT1 (AKT serine/threonine kinase 1)
- ALDH6A1 (aldehyde dehydrogenase 6 family member A1)
- AMACR (alpha-methylacyl-CoA racemase)
- AMDHD2 (amidohydrolase domain containing 2)
- ANK2 (ankyrin 2)
- ANO2 (anoctamin 2)
- AOX1 (aldehyde oxidase 1)
- AP1S1 (adaptor related protein complex 1 subunit sigma 1)
- AP1S2 (adaptor related protein complex 1 subunit sigma 2)
- APMAP (adipocyte plasma membrane associated protein)
- APOC4 (apolipoprotein C4)
- APOD (apolipoprotein D)
- APPBP2 (amyloid beta precursor protein binding protein 2)
- ASH1L (ASH1 like histone lysine methyltransferase)
- ATF7IP (activating transcription factor 7 interacting protein)
- ATP5MG (ATP synthase membrane subunit g)
- BAHD1 (bromo adjacent homology domain containing 1)
- BBIP1 (BBSome interacting protein 1)
- BCLAF1 (BCL2 associated transcription factor 1)
- BHLHE40 (basic helix-loop-helix family member e40)
- BPIFA1 (BPI fold containing family A member 1)
- BRCA2 (BRCA2 DNA repair associated)
- C2 (complement C2)
- CACNA1A (calcium voltage-gated channel subunit alpha1 A)
- CAPG (capping actin protein, gelsolin like)
- CAPNS1 (calpain small subunit 1)
- CARMIL1 (capping protein regulator and myosin 1 linker 1)
- CCDC33 (coiled-coil domain containing 33)
- CCDC40 (coiled-coil domain 40 molecular ruler complex subunit)
- CCL18 (C-C motif chemokine ligand 18)
- CCL5 (C-C motif chemokine ligand 5)
- CD3E (CD3 epsilon subunit of T-cell receptor complex)
- CD55 (CD55 molecule (Cromer blood group))
- CDC14B (cell division cycle 14B)
- CDC25A (cell division cycle 25A)
- CDK10 (cyclin dependent kinase 10)
- CDKN2D (cyclin dependent kinase inhibitor 2D)
- CDX1 (caudal type homeobox 1)
- CEACAM5 (CEA cell adhesion molecule 5)
- CHL1 (cell adhesion molecule L1 like)
- CHRNA4 (cholinergic receptor nicotinic alpha 4 subunit)
- CLEC5A (C-type lectin domain containing 5A)
- CLN3 (CLN3 lysosomal/endosomal transmembrane protein, battenin)
- COMT (catechol-O-methyltransferase)
- COPB2 (coat protein complex I subunit beta 2)
- COPE (coat protein complex I subunit epsilon)
- COX7B (cytochrome c oxidase subunit 7B)
- CPNE6 (copine 6)
- CRY2 (cryptochrome circadian regulator 2)
- DAG1 (dystroglycan 1)
- DAXX (death domain associated protein)
- DBF4 (DBF4-CDC7 kinase regulatory subunit)
- DCK (deoxycytidine kinase)
- DLD (dihydrolipoamide dehydrogenase)
- DLK2 (delta like non-canonical Notch ligand 2)
- DNAH3 (dynein axonemal heavy chain 3)
- DNAJB2 (DnaJ heat shock protein family (Hsp40) member B2)
- DNTTIP2 (deoxynucleotidyltransferase terminal interacting protein 2)
- DPF2 (double PHD fingers 2)
- DPYD (dihydropyrimidine dehydrogenase)
- DUSP3 (dual specificity phosphatase 3)
- EBP (EBP cholestenol delta-isomerase)
- ECEL1 (endothelin converting enzyme like 1)
- EHMT1 (euchromatic histone lysine methyltransferase 1)
- EIF4B (eukaryotic translation initiation factor 4B)
- ENDOU (endonuclease, poly(U) specific)
- ENPP1 (ectonucleotide pyrophosphatase/phosphodiesterase 1)
- EPM2A (EPM2A glucan phosphatase, laforin)
- ERBB2 (erb-b2 receptor tyrosine kinase 2)
- ERVMER34-1 (endogenous retrovirus group MER34 member 1, envelope)
- F7 (coagulation factor VII)
- FGA (fibrinogen alpha chain)
- FXYD7 (FXYD domain containing ion transport regulator 7)
- FYN (FYN proto-oncogene, Src family tyrosine kinase)
- FZD7 (frizzled class receptor 7)
- GP2 (glycoprotein 2)
- GRK6 (G protein-coupled receptor kinase 6)
- H2BC5 (H2B clustered histone 5)
- HLA-DRA (major histocompatibility complex, class II, DR alpha)
- HNRNPL (heterogeneous nuclear ribonucleoprotein L)
- HS6ST1 (heparan sulfate 6-O-sulfotransferase 1)
- HSPA1A (heat shock protein family A (Hsp70) member 1A)
- IFT122 (intraflagellar transport 122)
- KCNA6 (potassium voltage-gated channel subfamily A member 6)
- KEAP1 (kelch like ECH associated protein 1)
- KIFBP (kinesin family binding protein)
- L1CAM (L1 cell adhesion molecule)
- L1TD1 (LINE1 type transposase domain containing 1)
- LAPTM4A (lysosomal protein transmembrane 4 alpha)
- LETM1 (leucine zipper and EF-hand containing transmembrane protein 1)
- LINC01565 (long independently transcribed non-coding RNA 1565)
- LRRC41 (leucine rich repeat containing 41)
- MYL9 (myosin light chain 9)
- NALF2 (NALCN channel auxiliary factor 2)
- NOVA1 (NOVA alternative splicing regulator 1)
- NPRL2 (NPR2 like, GATOR1 complex subunit)
- NRXN2 (neurexin 2)
- OR2W1 (olfactory receptor family 2 subfamily W member 1)
- PEBP1 (phosphatidylethanolamine binding protein 1)
- PIGB (phosphatidylinositol glycan anchor biosynthesis class B)
- PIN1 (peptidylprolyl cis/trans isomerase, NIMA-interacting 1)
- PKLR (pyruvate kinase L/R)
- PLXNA1 (plexin A1)
- POP4 (POP4 ribonuclease P/MRP subunit)
- POU4F3 (POU class 4 homeobox 3)
- PPP1R7 (protein phosphatase 1 regulatory subunit 7)
- PSMG1 (proteasome assembly chaperone 1)
- PTPN1 (protein tyrosine phosphatase non-receptor type 1)
- RAB27A (RAB27A, member RAS oncogene family)
- RETREG2 (reticulophagy regulator family member 2)
- RPL18 (ribosomal protein L18)
- RREB1 (ras responsive element binding protein 1)
- SATB1 (SATB homeobox 1)
- SESN1 (sestrin 1)
- SHC1 (SHC adaptor protein 1)
- SKIC8 (SKI8 subunit of superkiller complex)
- SKP1 (S-phase kinase associated protein 1)
- SLITRK2 (SLIT and NTRK like family member 2)
- SMYD3 (SET and MYND domain containing 3)
- SNTB2 (syntrophin beta 2)
- SOX11 (SRY-box transcription factor 11)
- STX1A (syntaxin 1A)
- TEAD3 (TEA domain transcription factor 3)
- TEDC2 (tubulin epsilon and delta complex 2)
- TMEM230 (transmembrane protein 230)
- TOR1A (torsin family 1 member A)
- WNT7A (Wnt family member 7A)
- ZSCAN2 (zinc finger and SCAN domain containing 2)
